Organism: Homo sapiens
Source: Harmonizome dataset Carcinogenome Chemical Perturbation Carcinogenicity Signatures
Set type: small molecule perturbation
Association: gene-small molecule perturbation associations by differential expression of gene following small molecule perturbation
Measurement: gene expression by L1000 assay

Increased expression (38):
SPAG4, SSBP2, KDM5D, CXCR4, HBA1, EIF1AY, PRKAA1, CRY1, DDX3Y, AGO2, MAST2, PDLIM1, TMEM267, SUB1, HSPA13, TMED7, NAPG, TLCD3A, C1QA, PFDN1, TCFL5, UTP14A, BCAP29, PJA2, VTA1,
MED21, CGRRF1, ENOPH1, RIOK2, TBPL1, POLE2, GABPA, RBM7, SLC25A32, ANAPC10, VOPP1, TASOR2, BRIX1

Decreased expression (50):
- TIMP1 (TIMP metallopeptidase inhibitor 1)
- MRPS2 (mitochondrial ribosomal protein S2)
- DHRS7 (dehydrogenase/reductase 7)
- IARS2 (isoleucyl-tRNA synthetase 2, mitochondrial)
- SCYL3 (SCY1 like pseudokinase 3)
- CAB39 (calcium binding protein 39)
- MAPK13 (mitogen-activated protein kinase 13)
- UBE3C (ubiquitin protein ligase E3C)
- PPP1R26 (protein phosphatase 1 regulatory subunit 26)
- CAPN2 (calpain 2)
- OAT (ornithine aminotransferase)
- COQ4 (coenzyme Q4)
- NDUFS2 (NADH:ubiquinone oxidoreductase core subunit S2)
- PFN1 (profilin 1)
- UBA1 (ubiquitin like modifier activating enzyme 1)
- SMC1A (structural maintenance of chromosomes 1A)
- BMP8B (bone morphogenetic protein 8b)
- CTNND1 (catenin delta 1)
- KDM5C (lysine demethylase 5C)
- PAEP (progestagen associated endometrial protein)
- INPP5E (inositol polyphosphate-5-phosphatase E)
- ZRSR2 (zinc finger CCCH-type, RNA binding motif and serine/arginine rich 2)
- TRIB3 (tribbles pseudokinase 3)
- VDAC1 (voltage dependent anion channel 1)
- PIGB (phosphatidylinositol glycan anchor biosynthesis class B)
- PUDP (pseudouridine 5'-phosphatase)
- UCHL1 (ubiquitin C-terminal hydrolase L1)
- KIFAP3 (kinesin associated protein 3)
- RCC1L (RCC1 like)
- IPO13 (importin 13)
- LOC124905557 (eukaryotic translation initiation factor 1A, X-chromosomal)
- ETFA (electron transfer flavoprotein subunit alpha)
- SEC16A (SEC16 homolog A, endoplasmic reticulum export factor)
- OTOR (otoraplin)
- MDH2 (malate dehydrogenase 2)
- PCSK1N (proprotein convertase subtilisin/kexin type 1 inhibitor)
- RNPEP (arginyl aminopeptidase)
- NELFB (negative elongation factor complex member B)
- NUAK2 (NUAK family kinase 2)
- CNNM3 (cyclin and CBS domain divalent metal cation transport mediator 3)
- OVOL2 (ovo like zinc finger 2)
- CSF2RB (colony stimulating factor 2 receptor subunit beta)
- PMPCA (peptidase, mitochondrial processing subunit alpha)
- CALML5 (calmodulin like 5)
- USP9X (ubiquitin specific peptidase 9 X-linked)
- MVP (major vault protein)
- ZNF419 (zinc finger protein 419)
- SNAPC4 (small nuclear RNA activating complex polypeptide 4)
- WNT5B (Wnt family member 5B)
- HMBOX1 (homeobox containing 1)

Gene set: CRCGN016_MCF10A.TP53.M_24H:O02
UnTrt perturbation at 24 h in MCF10A.TP53.M (Carcinogenome)
